LJP007 A375 24H-masitinib-10
Homo sapiens, Enrichr library LINCS L1000 Chem Pert

Set type: genes differentially expressed after treatment with a drug or compound
Resource: https://clue.io/

Up-regulated or higher (60):
AHNAK2, ALDH3B2, ALDOC, BZW2, CCL19, CCNF, CD52, CLU, CXCL13, CYB5A, CYP51A1, DHCR24, DHCR7, EBP, ERG28, FADS1, FADS2, FASN, FDFT1, FDPS, FGG, GPNMB, GREM1, GUSBP3, H2BC8,
HCAR3, HMGCR, HMGCS1, HMOX1, HOPX, HP, HSD17B7, HSPA2, HSPB8, HSPD1, IDH1, IDI1, INSIG1, LDLR, LSS, MAGEA12, MAGEA3, ME1, MME, MSMO1, NPIPB3, NRCAM, NSDHL, PIP, PRKCH,
RHOV, ROBO1, S100A14, SC5D, SCD, SCEL, SPP1, SQLE, TM7SF2, VDAC1

Down-regulated or lower (25):
- BEX3 (brain expressed X-linked 3)
- BIRC2 (baculoviral IAP repeat containing 2)
- BST2 (bone marrow stromal cell antigen 2)
- CA2 (carbonic anhydrase 2)
- CDC42EP3 (CDC42 effector protein 3)
- DAXX (death domain associated protein)
- DNALI1 (dynein axonemal light intermediate chain 1)
- DYNLT1 (dynein light chain Tctex-type 1)
- ECI2 (enoyl-CoA delta isomerase 2)
- FSTL1 (follistatin like 1)
- HDGFL3 (HDGF like 3)
- HERC5 (HECT and RLD domain containing E3 ubiquitin protein ligase 5)
- IFI44 (interferon induced protein 44)
- IFI44L (interferon induced protein 44 like)
- IFIT1 (interferon induced protein with tetratricopeptide repeats 1)
- IFITM1 (interferon induced transmembrane protein 1)
- MARCKS (myristoylated alanine rich protein kinase C substrate)
- PTPRN2 (protein tyrosine phosphatase receptor type N2)
- SAT1 (spermidine/spermine N1-acetyltransferase 1)
- SLC16A3 (solute carrier family 16 member 3)
- SMURF2 (SMAD specific E3 ubiquitin protein ligase 2)
- SORL1 (sortilin related receptor 1)
- SRGN (serglycin)
- TGFBR2 (transforming growth factor beta receptor 2)
- TUSC3 (tumor suppressor candidate 3)
